Perturbed factor: ELK1 (DataSet_01_354)
Species: Homo sapiens
Database: KnockTF
Method: differential expression after knockdown or knockout of a transcription factor or cofactor; direction is not given

Most changed genes, in the source's order (500):
NECAB2, BRINP3, ACTL8, QARS, PPP1R14C, CYSLTR2, ANKRD19P, PIK3AP1, TMEM154, SLCO2B1, CA3, EGR1, DKKL1, MYF5, OR2W3, NPAS4, TTPA, PLEKHG1, SOX30, RPL19, SERPINB3, TUBA1B, RPLP0P2, SERPINB4, RPTN,
KARS1, PSAT1, FDCSP, FSTL5, ELK1, MORN5, HHATL, HCN2, RPL11, RPS4X, ZNF354C, ZNF582, KLF17, MIR7-3HG, CPA3, IL26, CFAP45, IL6R, TEK, IL36B, CTH, ANAPC11, RPL27, LOC92973, BAAT,
ATP2C2, ADGRL3, FOLH1, CASP14, NPTX2, RPS11, SLITRK6, GJD2, GAL3ST1, GPR65, ACE2, PCSK9, ALDH3A1, APOC2, IKBKE, ASCL1, FLJ12825, C12orf42, CPA2, STK32B, VNN3P, RPS20, CRCT1, RPS16, FLRT3,
IL20RB, UBB, RDH12, ANKFN1, ANKRD45, PSG3, EIF1, SLC35E4, XAGE1B, COX8A, EGR4, FADS6, SLC5A10, RPLP0, KDF1, RPS24, TK1, LOC100128164, GMFG, S100P, LGALS1, RPS27, RPS18, DNAI1, RPS17,
PTTG1, MAJIN, GPX1, KCNAB3, MIF, CAPN2, AK7, RPS19, FOXI1, ADAMTS4, RPP25, FLVCR2, NME2, HLA-C, ONECUT1, RPLP2, FXYD1, CUTA, SIGLEC15, RPS28, SIGLEC9, MTCH1, RPS21, LY9, GIMAP8,
RPS29, LRRTM2, TUB, MT1H, MT1A, MT1X, ADAMTS15, CD63, PRKD1, GNG3, STMN1, SCD, BCL6B, RPL41, AIF1, ST6GALNAC3, ABCA4, LHX4, GAB3, KIAA1614, ANKK1, RPS15, FXR2, SLC22A8, KIF22,
TARS2, HMGN2P46, ABAT, NDUFS5, COL4A6, ADCY4, UQCRQ, CCDC69, MYL6, UCA1, SPP1, S100A6, SIRT2, AGMO, SELENOP, OR51B4, ZNF827, S100A4, LOC643650, TSPAN32, RPL35, PHGDH, RSPH1, LRTM2, RPL8,
DCST1, SLC9A3, VNN1, CSF3, VIM, KCNS1, PDE9A, STYXL2, RASSF9, CD3G, GRN, DACT2, DGAT2, RPS6, RPL37A, H4C3, DUOXA1, SLC6A17, PACSIN3, RPL39, NYAP1, SPX, PSG9, CMTM5, LOC100134317,
KRT19, RIC8B, NUDC, UPK1A, ELMOD1, MAOB, SERPINF2, SLCO1B1, GNPDA1, KRT34, PRLHR, ATG2A, CCDC116, UBC, GCKR, ST6GALNAC6, SOS1, PCDH20, IFIT3, MKX, IRAG2, INSIG1, HLA-H, INPP1, HOXA2,
FGFBP1, RASL10B, RPLP1, BAP1, TNIP2, MROH5, CFAP263, PPM1G, COX7A2, LILRA2, TMT1B, FAM3A, APOBR, OLAH, GBA2, ST6GALNAC1, TBCA, OR10G8, LCT, MRPL14, CLDN4, SLC5A4, ATP5MK, RPL26, GSDMA,
TMOD1, CITED1, CFC1, JPT1, ZNFX1, BSND, RPS23, LOC154761, NID2, FTL, HIPK3, LYPLA2, PSG6, SMPD1, CSTA, AURKA, PREX2, ARL4C, NTNG1, CREB3, GAS6, MT1B, TMEM106A, POU4F2, RPL38,
NEB, RNF175, ACACB, ADCK1, TRIB3, PRDX1, OAZ1, ANAPC2, ATF7IP2, BMP4, HSPB8, PPP1R14D, SLC22A2, FRK, LOC642236, RPL32, GPR35, PLPPR4, CXADRP2, NOD2, KLHL22, SHLD1, LGSN, SLC16A4, TFEC,
SSTR4, MGAT4B, PODXL2, TJP3, SBSPON, RPL13A, HSPA8, FAM170A, ZBTB32, KBTBD8, CDH2, RALB, FKBPL, NLRP14, BAIAP2L2, RPL35A, RPL10A, FOXRED1, TACC3, STX3, RNF144B, FEN1, PSME2, DHCR7, RPS25,
ENPP3, PKP1, NGRN, CCL3, SNX17, ZP1, MTHFD2, RTL9, DPEP2, POLR2L, IDH2, DAGLB, U2AF2, FSHR, UBE2L6, TRIM15, CDX4, IRAK1, RGS7, SKP2, SOX15, LTB, RRAD, TXN, CD96,
PHKG1, NPC2, ALPK3, LOC100126784, RPL36, LYPD6B, ANO2, TMPRSS4, FAM43A, TGM3, SRP14, KLHL13, CXCL1, DNM1P35, SLC25A11, LDHB, LINC00852, CPZ, HOXC5, SCAF4, DNAJC5B, CDKN2B, EHMT1, POU2F2, ZNF114,
PPIA, OR7A10, IL23R, CTSO, HINT1, MSR1, ARRB1, PPM1E, CLN6, GMPR, QSOX1, OAS1, PSG1, PYGO1, TUBA1C, PPARGC1B, NUTM2A, SYNGR2, BRD7P3, TAS2R41, RPS8, MT2A, HDHD3, PUS10, TIMM13,
SLC39A1, RAPGEFL1, MSMO1, CCND1, MIXL1, RGL2, DUSP19, MAPKAP1, AMDHD2, B3GAT2, NAA60, HDHD5-AS1, RPS10, GSTA4, ATP6V0C, SLC25A3, BCAM, TMTC1, GSTP1, RGMA, RAB29, NPPA, KCNE2, TSR2, TXNDC2,
GRIN3B, SLC16A3, MUC16, TAX1BP3, CACNA1S, ALDH3B2, SPHK1, GPAT4, LOC100132831, CLBA1, CYTH4, MMP7, OR10J1, UBE2J2, AUP1, UAP1L1, HDGF, SLC45A2, METRN, TMEM178A, CDC34, PDZD7, SPRR2D, GMPPB, ATP6V1G3,
CCDC62, PLCD3, FBL, FEM1A, PRR30, GSTO1, BMP8A, ATP1A2, RRP12, PKLR, KCNJ15, SLCO4C1, GUCY1B2, LYPD4, ZNF541, MAL2, OR51B5, CAPN3, GNB2, TMEM135, ACSM3, PLAT, H1-2, HARS1, RIN1,
SSX4B, SLN, ASPN, PSG4, WDR46, HSPB2, GALC, LOC126536, OR7G3, NALCN, DMXL2, FNDC3A, TRIM16L, RPS13, SMARCD2, MPV17, MADCAM1, AGPAT2, HLA-B, FAM241A, LRRK2, NSUN7, HCN4, KRTAP3-3, EPHB6
